Organism: Homo sapiens
Source: Enrichr library RummaGEO DrugPerturbations 2025
Set type: genes differentially expressed after treatment with a drug or compound
Resource: https://rummageo.com/

Up-regulated or higher (1004):
SYT15B, GALNTL6, TM9SF4, SKIC3, SLC38A4, AURKB, MARCHF9, KLHL12, TTC12, NRARP, TPBG, PXDN, CPE, IPO7, MELTF, NABP1, MARS2, PI4K2B, TRAF3, VEZF1, SAMHD1, MARCOL, KRT80, METTL14, SP100,
NMI, SLC25A22, ACSL1, TMEM184B, ATP2A3, FMNL2, ALAD, ANG, ACACB, SBDS, NT5E, OTULINL, ZNG1B, SPTB, CFH, FAM135A, LTA4H, ARHGEF9, DMD, PKP4, MISP3, JAG1, HSH2D, VDR, AK3,
PCSK1, CAMTA2, CD47, CCDC93, MSRB2, SH3PXD2B, SRGAP2B, MAN2A1, UACA, OSGEP, ZDHHC9, MYCBP2, CYB561D1, SSBP2, XPC, CRMP1, CCNT1, BAHCC1, TRIM22, ARIH2, ABHD10, PLCG1, TGIF2, GBP2, CDCA7,
AP3M2, EXO1, ERI2, ALDH3A2, ETV5, DYNLL2, CPNE2, SGCE, PRLR, TREX1, BCDIN3D, GPT2, GNB5, FAM81A, CASP7, BLTP1, TMPRSS3, FAH, FZD6, GOLGA8A, AK7, MYC, ADAM11, POLA2, C4orf33,
DPY19L4, MAPK4, SPRN, ZNF609, PIGF, TAFAZZIN, TMEM64, PANK3, POT1, AMIGO1, KLF6, GGT7, KIFAP3, ETAA1, RUSC1, TLE4, UGGT2, SLC1A4, NUP210, OGDHL, KCNJ11, PACS2, SETDB2, GFPT2, SLC66A3,
DDO, GBP5, TMEM132A, HAP1, PML, TRAF5, SELENON, ATXN7L3B, STMN3, GDF11, HELZ2, IFT46, ZNF250, RHPN2, AADAT, TMEM9, SEPTIN1, DHRS2, SEC14L3, ANKRD10, RNF123, ZNF217, MAP3K13, NEDD9, RNF20,
REEP1, CFAP44, STK38L, EML1, STARD4, MTFP1, ATP2C1, GP1BA, DLST, HLA-E, C6orf120, EVL, PPAN-P2RY11, TUBE1, OGFR, VPS39, ATP6AP2, CMTR1, TMEM44, TSPAN3, SP140L, PRDM2, CYB5R5, SCN1A, RELB,
MICB, NALCN, HEMK1, HRK, CNTNAP1, VAMP2, SLC9A7, ENTPD5, USP53, ZNF655, SLC25A38, BTG2, QSOX1, STAT2, MRS2, SLC1A3, ABHD6, SPG11, WIPF1, KCNH8, XPR1, SCAMP5, BATF2, EGR1, C1orf21,
HENMT1, GNAZ, PEAK1, ENTPD4, ATP13A3, SLC29A4, NEO1, KIAA1217, MLF1, TM7SF3, TMBIM6, NBPF1, BTBD8, TCTN2, COL16A1, RRP1B, THEM6, SLC26A2, FLACC1, PFKM, PDIA5, SLC25A27, CD2AP, SRD5A1, RHOBTB1,
FASN, NOTCH2, SLC44A3, IFI16, LHX4, SLC4A7, GPNMB, BCORL1, ZC3H10, LYST, H2BC5, B4GAT1, RAB11FIP3, BEST3, GDF15, PKN1, HES2, GOLIM4, SHISA5, GOLGA6L10, CEP164, FZD1, CADM4, CPA4, DOCK10,
CTIF, AKR7A2, FAM133B, AKAP11, GPR160, LDHB, GSTO2, CD99L2, AAGAB, BTN3A2, FAM171A2, ACCS, IDH2, PTPRA, SYNGR1, TCAF1, PRNP, PNPT1, PMP22, LOC102724560, UBE2L6, CEP290, ZBTB21, PAG1, NRSN2,
CCR5, F12, ZBTB33, SH3BGRL2, FKBP7, ATG4B, CDH24, NRG1, CD164, SUN1, TCTN3, DESI2, OAS1, P3H4, HES7, TRIM5, XTBD1, UBA7, ONECUT2, COQ9, CHAC1, TNFRSF11A, LEPROT, SDHAF3, ZWILCH,
EPHB2, ADRB3, LYPD6, SERPINE2, H3-7, BMAL2, RDM1, TNFSF10, AIF1L, TMOD2, MMP24, TPM1, ZNF623, RLIG1, SNX14, CASK, DNPEP, SCML2, DLK2, CETP, PLA2G12A, ABR, ASB13, C1orf115, ADD3,
EIF1, STXBP6, DPY19L1, RAB29, ADGRB2, EVC, MEGF9, GGH, ACTA2, VIT, C6orf89, CR2, BUB3, KIFC2, ZNF664, CXCL10, PPFIA3, CRTAC1, CAV1, TBC1D2B, DEPDC5, FSD1, H2BC21, ATXN1, GDI1,
FGFBP3, TMEM38A, CHURC1, ENOX1, CEP126, BIRC2, SLC37A3, TMEM38B, KICS2, TRPM4, KCNJ2, H4C15, FKBP5, ETV4, PLS1, SCNN1D, LUC7L3, EME1, H2AC6, ADORA1, GBP1, MMD, GLB1L2, RASSF3, BMP6,
RNF213, ZNF233, SLTM, TRIM14, TRAPPC1, PLVAP, MEX3B, ICA1, PROS1, CCDC198, SIPA1L1, ARHGEF25, RNPC3, CDON, NPRL3, HIP1, CHAMP1, FAM76B, CLDN23, PARP10, P4HTM, LNPK, ANKIB1, PARP9, PHKA1,
CYCS, EFHC1, ZNF100, C1RL, SH3GL2, GLIPR2, ZHX3, GPR37, CRYL1, LMBR1, ZDHHC4, PRKAA1, AKAP12, LAMA1, WRNIP1, ZSWIM5, PEA15, SINHCAF, NUDCD3, TRPM7, KATNAL2, RABEP1, FBXO41, SUGP2, H2AC11,
GLI3, FAM13B, TMEM14A, STC2, ACTMAP, TTC17, OAS3, ARSK, SOCS4, PFN2, SEC14L2, NAV1, EML4, PRKAA2, HSDL1, HYCC1, ASPH, FOXP2, TNFRSF25, TRIM66, ITGB4, PTPN18, UBE2G2, NPR2, ANKRD27,
AMMECR1, RECK, PXYLP1, ERCC6, EXTL3, TRIM45, ZNF619, SLC29A1, IVNS1ABP, MRNIP, CDKL5, SPOCK3, IER5, ZDHHC8, PROCR, DGAT2, RHBDL3, ZNG1E, CBX6, ARHGAP29, MCTP2, CD7, EDEM2, PIGV, TTPAL,
HMGCL, PRKX, SMCHD1, STK39, MGAT5B, MDH1, CMTM2, GPR153, BACE1, CTBS, CARS1, FAM229B, ASNS, LAMB1, PTCH2, GLRB, POGZ, CDC42EP3, SCML1, BPHL, VRK1, SORL1, PID1, FAM111A, HLA-DMB,
ABCA3, PARS2, PDZD4, THNSL1, FAM184A, PHGDH, EID2B, SHISAL1, ZNF589, ALPK1, PARD6G, PHLDA1, HPGD, ARPIN-AP3S2, GLCE, SH3GLB2, SPMIP3, AARS1, PARP12, LMNB2, EFR3A, ASAH2B, TRA2A, FUT6, KIDINS220,
PPARGC1A, ZBED8, STAT1, SATB2, TMEM123, SDC3, TGOLN2, DDAH1, RETSAT, PHF6, PCMTD2, RAB3A, ASIC1, DCLRE1B, DGKD, OGA, MAPK8, NFE2L3, TRIM25, TMEM106C, ERFE, STMP1, PLD3, TRABD2A, AP1S2,
SRGAP2, KIFC1, KIAA0319L, GSTA4, GABBR1, PCYOX1L, THSD4, SPINK5, ADGRG6, PLCE1, KIF3C, BCL2L11, CSPG5, SPHK1, ATP6V0E2, NLRP4, RBBP8, CLDN12, MEIS3, KAT2B, RAB4A, NBPF14, STX17, GLO1, TDRD7,
CLDN1, PLEKHG5, TRIM38, APMAP, BCL2, ZNF273, TP53, GTF2H3, HIPK4, KCNJ18, NIBAN1, EFEMP1, LOX, FLT4, CEMIP2, STXBP1, HEY1, RYK, SEZ6L2, LRRCC1, FAN1, ZNF641, YARS1, ZNF84, PLEKHG3,
TRAK1, HNRNPDL, CGGBP1, BICD2, TTYH3, GNB4, MPP2, AFDN, ADCY6, PITPNM1, ZNF266, TLCD5, VSIG10L, SPRED2, H3C7, CREG1, FAM234B, ZNF239, NEURL1B, DDHD1, NUDT9, SRRM3, ITPR1, H1-0, LDOC1,
OR2B6, UTP23, FAM53C, CCDC136, GOLGA6L9, ZIC2, TRIM2, TRIM56, CYB5D2, CUEDC2, RTN4RL2, PURG, IMMP2L, APBB2, TCF12, TBC1D16, CLIP2, ANKRD44, SFXN3, FOXF2, RFX5, NHS, PIGH, KLHL29, SGCB,
CDCP1, SNX30, GNAO1, CBY1, DNER, ADGRA2, SAMD12, ENO2, WDR54, FBXW5, GARS1, ZFP90, PCNX2, IL20RB, SORT1, DSCAM, SLC23A1, TUBA1A, AGK, ADM2, PDE4DIP, NLGN2, KDM1B, ACER3, FBN1,
USP18, EXT2, GPR161, ADAM22, ASF1B, EIF4A2, STOX1, RAB6B, PLAU, AEN, SERPINI1, TRAPPC6A, ALOX5, OAT, SCARB2, ZC3H6, MMP15, ZBED6, BIRC3, NKX2-3, DUSP4, MICAL2, FMR1, GBP4, DTX3L,
GKN1, POGLUT3, ADO, ESPN, TSPOAP1, RNF144A, SYCP2L, MAP3K21, DYNLT3, MORC4, PCK2, MYBL1, TTLL7, GLYR1, USP13, FAM241A, FBXL16, VASH1, PLEKHH2, RHOBTB3, ADAMTS13, SLC34A3, SCGB1D1, EPN2, PSAT1,
ZNF599, NCR3LG1, AK4, MYB, PTAR1, WDCP, RCCD1, RPP25, ETV7, IDS, MOAP1, KHDC1, ZNF512, MESD, SLC2A13, NRGN, FKTN, ARHGEF40, RCBTB1, ADRB2, UXS1, AGRN, ZBED4, IRS1, APEH,
H2BC17, GCA, ERRFI1, NUP42, TOMM34, AK9, CSRP2, NBEAL2, SPEF2, TP53I11, PNMA1, OAS2, NETO2, TRIM68, CCDC150, SMC6, RAD50, MSRB3, ZNF607, PPIP5K1, SLC44A1, BAX, DPM3, UNC119B, CHPF,
NDRG2, HIPK2, ARL13B, VPS8, TRAPPC2, CCNG1, IMPACT, SEPTIN3, CACNA1D, LRP6, SIAE, HOXB9, MAST2, PCDHB11, EHD4, PNKD, CEP120, MIF4GD, DAPP1, PRMT2, PLXNA3, NEK9, KCTD12, RFESD, CEP152,
TRANK1, NXPH4, SCPEP1, CYP1A1, LYRM9, SOX12, ULK2, LTBP4, PABPC1L, NCS1, GNPDA1, SMIM19, BIK, H2AC19, ZFP62, PTCD2, IFT80, SNX10, RTKN2, OLFML1, SNAP25, LRRN2, QRICH2, SLITRK5, SLC47A1,
CDK18, PLEKHH1, LRP3, NSMF, CREBZF, UBLCP1, NAP1L1, RBCK1, KCNJ14, DYNC1LI2, NISCH, LRRC8C, CELSR3, RDH5, PHTF2, SOX4, PTPRU, C1orf116, ARGLU1, RTL10, CCDC14, TRIM6-TRIM34, IGSF3, FAM234A, SESN2,
RSRP1, ERAP2, CLASP1, NT5C3A, SLC43A1, LGALS3BP, GAS7, MMP17, GVQW3, LRCH3, GLS2, AP1B1, MLXIPL, SMAP2, XAF1, SESN1, TBC1D1, P4HA3, PLPPR4, NUAK1, SHANK3, ACAD11, NKX3-1, TMEM209, MAP3K14,
METTL25B, CCN3, GOLM1, DHTKD1, FERMT1, C9orf72, PCSK9, NLRC5, TMEM42, STEAP1, NMNAT2, QNG1, MAPT, GSE1, YEATS2, FGFR1, CDPF1, MAL2, PRCP, PNISR, DGKE, RNF19B, PPID, STK16, FUT8,
TIA1, DDX60L, TSPAN32, CHKA, ASMTL, PNMA2, EMB, LAMP3, E2F5, SPINK13, MYLK4, BLZF1, ANO6, TWSG1, TRMT1L, SEC31B, CSF1, UHRF2, PTK7, APOL3, COG4, NCBP2, ORC6, TXNRD3, EPB41L2,
SMOC1, SELENOP, LRRC75A, ANKRA2, TTC3, TNFRSF21, PODXL2, SUMF2, CALM3, DRC2, ATAD5, KLHL9, SMARCD3, ARMC9, MAPRE3, FIGNL1, OTUD7A, RAI14, TRIM21, FAM3C, IGFN1, EFNB2, MX2, ZNF70, SS18L2,
ZNF594, TRIM69, MARS1, MSH5, DYRK3, INTS2, SPIDR, RMI2, REEP3, CILP2, MAP1B, FOXQ1, PRRG1, PARP8, EPHA10, HACD3, PSPH, TRAPPC9, VOPP1, LPGAT1, TSPAN7, SRR, AACS, PLSCR1, ZBTB47,
C14orf132, CCNL1, MRE11, MEX3A, NFKB2, CSNK1E, MDC1, RELL2, DNAL4, SHFL, BBS2, FIBCD1, EIF2AK2, SPIN3, TAS2R13, ECE1, ARG2, ZDHHC23, PRMT2IP, IL22RA1, PTPRM, MASTL, STIMATE, HDDC3, POGLUT2,
CABIN1, FEN1, TMEM74, PSMB9

Down-regulated or lower (1682):
TRAM1, FZD4, RNASE7, HSPA9, VAPA, SLC12A3, KDM5C, PPFIA4, GBA1, MTA2, IQSEC2, ONECUT3, PPIL3, OSBPL3, UBC, DHX9, ZNF740, SRMS, RAD21, HMGCR, MDFIC, KDM6A, TNRC6B, BTN3A3, ACTG1,
DDX42, SSRP1, HSPD1, MPRIP, MRPS35, TRAF4, TENT5B, IL4R, SYDE1, GATA2, FASTKD2, MUC16, MAN1A2, UBL4A, ALG12, POLR2A, NSD1, HNRNPL, JMJD4, NUDT16L1, PRC1, FARSA, SLC52A2, PRDX2, BHLHE40,
CHD3, PTGES2, RNF214, FAM107B, PSMB5, RAB34, UBE2E1, MYL6, SLC6A12, SETX, HSBP1L1, SSR3, DHX37, CCDC86, EEF1AKMT4, MRPS7, SND1, WARS2, C8orf33, DAG1, SNRPB, ITPKC, EEF1B2, OBSL1, RNASE3,
BOK, PRDX1, ATOSB, CDA, POLDIP2, LGALS3, FAM120A, RAB17, PHF23, ACADM, LRRC59, SH3PXD2A, IL27RA, UCP2, CLTA, TK1, VAT1, NECAB3, SF3B1, TACC3, CASC3, RHOB, SQSTM1, RPS6KB2, MFF,
CS, MTCH2, DNAJC5, HSPH1, SNCG, ACAD9, EP300, NHERF2, PSMA2, RRM2, PYM1, CDC42BPB, ASS1, SLC35A2, ITPK1, KYNU, BIRC5, RASSF3, MRPL47, AHNAK, PDIA4, MRPL36, DIAPH3, DHRS3, PSMB10,
AGBL5, DDB1, EPHX1, MCOLN1, TBC1D2, TSEN34, SLC7A6, WDR76, MBD4, ZNF165, RBM27, COQ2, AIMP2, SHROOM1, PSMB4, PEMT, BAG1, TMEM183A, PIKFYVE, CD59, ANKMY1, PLP2, DONSON, PKP3, GLRX3,
LCN2, TPX2, MTARC1, PPA1, SLC4A1AP, NOP56, MAP2K6, LARP4, KRT18, PPM1G, PICALM, GPANK1, FERRY3, ZAN, FTL, FOXM1, USP5, ARCN1, HSD3B7, AKR1C3, HDLBP, UNC13B, MIIP, SORBS3, MXD1,
STK11IP, HNRNPA1, CYB561D2, CFAP73, CENPX, NRG4, ITGB5, TRIP4, TOMM70, ABCD1, RBM3, GNB1L, IPO5, ZC3HC1, TRUB2, ADSL, KARS1, PPP2R5D, ZNF207, MED15, ARPC5, UFC1, FPGS, ANXA11, ARF4,
TRIM31, EVA1C, C11orf86, SRPRA, PSMB1, FBXO30, PANX2, RAI1, FURIN, ANKRD13C, HSP90B1, CNNM2, YY1, TRIM8, POLGARF, ZBED1, SLC30A1, QRICH1, DNM1L, SOAT2, TUBB4B, RAPH1, S100P, PHLDB1, TRA2B,
FAM114A1, MPHOSPH10, MIEF2, SPTAN1, SYNM, NIBAN2, MRPL9, RPS27L, GRHL2, PSPC1, EEF1A1, CD24, CHMP6, KEAP1, NME2, AP1M2, PDIA6, RCC1L, SLC35H1, TXNIP, PRICKLE1, ADM, VTA1, GCNT2, RNF149,
EEF1G, TANC1, PYDC1, ID3, PLK1, RAB30, EIF3J, SRP72, TIMM50, SIX5, PPIA, ARPC3, RTP4, RORC, XRCC6, FLII, CCN5, CBX5, PSMD7, KLF13, TUFM, EGLN2, ZFAT, SEC61A1, AKR1C2,
SLC26A6, HBS1L, CHMP4B, TRAFD1, NUP160, HNRNPK, PKM, METTL16, DDX5, RSL1D1, UFD1, PTMA, AFAP1, CENPV, DVL1, PRDM11, HSPA8, INPP5K, ABTB1, SMARCA1, CCT8, GLTPD2, SUN2, TSR1, RHOU,
INTS6, ACBD3, POMP, HMGN2, PSMD11, MTHFD1L, DCAF12, RPRD2, FAF2, EIF4G1, PLIN4, PGK1, BYSL, PWP1, NINJ2, ZZEF1, DYNC1I2, NUP88, RNASE12, SQLE, LYPD3, TUBB, BAG6, WDR44, CCNB1,
DNAJC2, S100A11, ADARB1, VPS9D1, PSMB7, MYO1A, NMT1, ELOVL5, CCT4, FKBP4, NECTIN2, PSME4, REXO2, KIF5B, MLH1, MTHFD1, TUBA1C, RBM47, KRT17, MYADM, LY6K, ADIPOR1, ARPC1B, THRA, RPL4,
SNTG2, NCCRP1, ILRUN, UGDH, LITAF, MAP4K4, HOXA11, OSBP2, CEBPB, MAPK8IP3, PRELID3B, FIZ1, EDF1, FUBP1, ZMYND8, GNB2, KANK1, RAD23B, RARS1, NUP188, KPNA6, ALS2CL, U2SURP, PRPF38B, ATF5,
TKT, KPNA2, ZBTB38, EPHA2, BLVRB, ZNF326, TMEM184A, SEC23B, PLAAT3, PER2, UGP2, ANXA2, GNPTAB, PHF5A, SEPHS1, ZNF335, AVPI1, IDH1, CSAD, PHB1, DYNC2I2, MMRN2, GPER1, TPM2, ADAMTSL5,
FTSJ3, DDX3X, KDM2A, IGFBP4, GATB, ATP5PB, ESYT2, NDUFAF7, HBP1, MGST1, GORASP2, MPST, SDHB, SRI, SEC13, TRIP12, DENND5B, MAP3K6, PROC, CCDC137, HERPUD1, BNIP3, DAB2, ATAD3B, NELFE,
ECPAS, CSNK2B, ATE1, CLCF1, TXNL1, MAT2B, CLPX, EIF4A1, LMF2, KPNA7, ATP1B3, EML2, NAA25, RPL3, SSBP3, ACAA2, KAT6B, DHX38, NDUFB9, SAP30, STEAP4, ATP5PO, DUSP12, GALK2, HDGFL2,
CWC27, GFPT1, CFB, PSCA, CTTN, MRPS18C, MTMR2, ABCF2, INHA, TMF1, NCOR2, COBL, MRPL20, FIS1, TMPO, SH3D19, TNNI3, DST, MACO1, RAB1B, UBALD1, PAF1, MLEC, PES1, MBTPS1,
HSPB1, TPCN2, RPL7L1, GTF2I, KRT8, BAG2, ENO1, MRPL58, APRT, SLC2A1, PSMD1, C19orf33, KIAA0930, LTBP3, SLC25A5, BCAP31, UQCRFS1, RNF167, HOXA13, SOWAHC, DPP3, HERC6, DDX1, SCCPDH, IPO4,
VPS35, LOC102724428, LYN, MPDU1, CREM, AP2M1, EZR, BCL6, WDR4, CSE1L, SERPINB5, VMP1, ADH5, NDUFS1, TM4SF1, PISD, PQBP1, HSPA1A, KDSR, SH3BP1, GLCCI1, PRR11, MTDH, GLYCTK, MYBBP1A,
PTOV1, PPP1CB, SGK1, DYNC2I1, SET, STS, MKNK2, TJP3, IRAK1, CLTB, CLDN7, MYOF, LMO7, TYSND1, SNRPA1, PPP6C, PSME3, DNAJA3, KCTD1, CNRIP1, RBMS1, DENND4B, LMTK1, STAT3, TINF2,
VAV3, PSMA3, ZC3H12A, PELO, MYO1E, TMEM139, UBALD2, WDR26, IL32, ULK1, SMC4, HSP90AB1, CUL4A, PRMT7, ATP1A4, NFE2L1, ZNHIT2, PSMD3, ST3GAL4, UBASH3B, PRPF8, TBC1D15, CEBPD, BRWD1, TNFSF9,
NFIB, CDC42BPG, CITED2, EGFL8, DUSP9, TMEM126A, PRDX5, FADS2, ILF2, DDX46, PIM3, NFYC, EMP2, RAB5IF, RAB27B, MYL9, UBE4B, SBDS, YWHAE, HSPB8, CEP55, TINCR, DOCK5, TMSB4X, HSPB7,
TBL2, GPX1, LRIG1, RHEBL1, NR1D1, DSTN, ASXL2, BMP2, GPR75-ASB3, MRPS34, PSMC2, DHX16, THAP4, CDKN1C, PCBP1, PLCXD1, MARCKS, RAPGEF3, ZC3HAV1, RPL7, BORCS6, COA6, TALDO1, TFRC, MRPL45,
BANF1, SPAG5, KANSL2, CCT7, NIT2, KDM5B, TFAP4, SLC25A24, ATP6V0C, L1CAM, TFPI, IBTK, STAT5A, SACK1D, ACTR1A, PSMA1, AQP3, PPL, DCAF15, PRPF40A, KCTD9, GTF3C6, TAX1BP1, ZNF532, WNT7B,
COMT, DAZAP2, TCP1, PIGA, USP24, POLE2, INSIG1, MRPL21, RNPEPL1, LZTS2, NCAPG, CCT2, C1S, TXN2, CALR, GSTM4, EPAS1, PACSIN3, EFHD2, YME1L1, GNB1, COA3, BASP1, RPTOR, CHRNA4,
POLR2C, ABCF1, UBXN1, SCNN1A, MAOB, SPCS1, PSMA6, CLIC3, EIF5, TIMM17A, SETD1B, SARS2, PARL, TXNDC11, CPSF2, DOK4, ZFP91, SYT12, BZW2, PTGES, IMPA2, GFUS, N4BP2, EAPP, CHEK2,
WDR45, AAMP, HMGCS1, YWHAQ, ADGRE5, PHLDB2, RNF24, CRB3, HACD2, NACA, HOXB3, CAPNS1, SNTB2, SYNCRIP, P2RX6, OSMR, PSMD8, C1QTNF6, COPS7A, KDM3B, PHB2, KIF13A, MTOR, CASKIN2, ANP32B,
SRSF1, STIP1, STOM, TENT5A, PDPK1, RAB11A, CDV3, CTNNA1, FDFT1, ATL3, U2AF2, ARL6IP5, VIM, AP5B1, DUS3L, CANX, BABAM1, TMEM92, MUC1, PHIP, CNOT9, ELF3, LETM1, POU5F1, ENAH,
RNF11, ALG3, THOP1, RGS2, FOSL1, MN1, IFT25, EIF4G2, RASIP1, UBXN11, HSP90AA1, ACTN1, ORMDL2, UTP4, GNAI3, GTF2F1, CERS2, OSGIN1, ATP5F1A, MCM7, NOL6, PMF1-BGLAP, DDX49, WHAMM, NQO1,
SPNS1, CASP9, ADI1, DOK7, FGF13, MGLL, SURF4, DSPP, GIPC3, DNAJA1, RHOF, PDCD6, ARHGEF2, IFIT1, SYVN1, TEAD2, GMEB2, PKN2, AKAP13, VASP, GALM, GTF2F2, MRPL30, PCMTD1, WNT6,
CACNA2D4, SPEG, PZP, IFT122, RPS6, PCSK7, KIF20A, SRSF3, TOE1, BTBD6, RPS7, CUL4B, TPI1, DOCK8, DDX24, COPG1, SPG21, COBLL1, CARHSP1, LRRC61, AHSA1, SEMA3B, TBC1D22A, BMF, CCNA2,
DTX4, PPP1R10, STAT6, CCDC186, LRRC41, TROAP, TSSC4, RPL6, HEXIM1, C8orf82, TOB1, AKT1S1, IRF9, CCT6A, CDK5, DKC1, CD46, DDIT4, FN3KRP, OTUB1, FOXA1, NSDHL, ISG15, SLC36A4, MSN,
ISOC2, MUSK, PLAC8, MAFK, KMT5B, DYNC1H1, SLX1A, APOBEC3C, RPN1, CTDSP1, AOPEP, GNPDA1, SERPINH1, OPN3, EIF3C, IREB2, STAC2, MCAM, HNRNPH3, PSMA4, CA5B, CCDC177, ABT1, NUMA1, HRAS,
FOSL2, CLSTN3, UBAP2L, NUP93, BCKDHA, CUL1, PRDM1, FASN, TSC22D1, COPA, YWHAZ, MAZ, DDX56, KPNB1, CD55, EIF3B, OASL, RNF138, TLE2, CP, SLC25A17, C1QBP, PELP1, FAM174C, TAF13,
PFN1, IRF2BPL, NPEPPS, CREB3L4, GRID1, EIF2S1, UQCRC1, SLC2A4RG, USP2, TMC6, SLC25A3, UBA1, DDX60, GTF3A, MAGED2, YPEL3, MRPL39, ZMPSTE24, LMNA, STK17A, PLCH2, PTPRK, PMEPA1, CCNL2, NRDC,
FTH1, NFKBIZ, CHD1, SLF1, FLNA, SPDEF, TGM1, SLC71A1, TNS3, RASL11A, AURKA, PRR5, NRP2, ATP5F1B, SNUPN, SBNO2, ZBTB7B, NGLY1, ANXA7, TMBIM4, BCCIP, TMED1, GTPBP4, FSTL3, MYO7A,
CTPS1, PSMB6, GPKOW, AP3D1, MED12, DHRSX, EPB41L4A, CTBP2, VARS1, REXO5, TRIM29, ABCC4, MAPK3, FDPS, EIF4H, B4GALT1, PEBP1, SHLD2, EHD2, PSMC1, GPRC5A, SUMO2, HSPA4, SCARB1, RBM42,
RAB33B, ATG9A, ARF1, VCP, C1R, BCAR3, NGDN, TUBGCP3, PSENEN, DUSP8, GHITM, GNL3, SPPL2A, EIF1AX, SH3TC1, PPME1, GFER, AKAP8, ATP9A, MISP, CHORDC1, CUTC, PCYT1A, MRPL32, ETS1,
TTC7A, TPD52L1, AFMID, CHMP2B, HERC5, VPS11, CRIPT, YIPF5, POM121, SLC38A6, WARS1, SEMA4C, ST13, TSPYL2, NCKAP1, ALG1, NFKBIL1, SRSF10, SSH3, CXXC5, RAB5B, DLAT, PTGS1, FAU, HECTD1,
SMIM44, ASXL1, PA2G4, KLF5, LRRFIP1, CNTNAP3, RHOA, MALSU1, CARD6, ABCF2-H2BK1, CTDNEP1, NAPRT, DPEP2, CYP11A1, KCNK3, PLCD3, MVP, TSC22D4, RDH10, HP1BP3, MVB12A, SAR1A, OGDH, NOP2, USP34,
C4BPB, CDK2AP1, GRWD1, VMA12, KLC4, DAZAP1, PRDM4, CHPF2, ARFRP1, DNAJB11, KCNN4, LRFN4, STMN1, CLN6, ARPC1A, RBBP8NL, COTL1, PCYT2, SEPTIN9, ZNF41, KAZALD1, WIZ, PERP, ANAPC15, TMEM263,
HADHB, WBP2, ANAPC1, PIMREG, MRPL18, ESRP2, PXDN, ACACA, MORF4L2, RABEP2, SACK1A, CA9, DDX27, TAGLN2, PLIN3, METAP2, RHOV, HNRNPH1, HOOK2, IKBKG, WDR81, CDC45, BUB1B-PAK6, VTN, NAA50,
CYP27C1, ZXDB, CDC20, DAND5, ELMO3, ADSS1, CNBP, ATP1B1, GLMP, MNT, USP21, KANSL1, SFTPA2, NUDC, RCOR1, AKR1B1, NCOA6, PSMD14, BCL9L, NEFH, SLC25A1, NPLOC4, AIFM1, DBI, VAMP8,
CLPB, UVRAG, ZMAT2, BCKDK, SAMM50, GDI2, ABCC2, KIF22, SKIC2, HGH1, PTPN23, SIPA1, SLC38A1, EIF3E, HSCB, MYO18A, SUCLA2, VPS36, IDI1, ABL2, PROSER2, ADAMTSL4, ZCCHC8, MBIP, SSR2,
RAB20, DDA1, EPB41L1, PHF12, C3, ORC3, TRIP10, AIFM2, JRK, SEC16A, DDX6, DHCR24, RHBDD3, CSDE1, JUP, CACYBP, VSIR, VSIG2, NBEAL1, DNAJB1, SOX15, SLC10A3, RPL15, BUB1, FLNB,
ADRM1, GPRC5C, H6PD, TARDBP, AHRR, AVEN, STAM, CRY1, JAK1, MAP3K8, TFE3, MAFG, SLC8B1, PRKDC, LDHA, INPPL1, NDFIP2, PRPS1L1, PAICS, MSH3, CTSD, CDH5, SFPQ, TGM2, VDAC3,
EBNA1BP2, MORF4L1, MCM5, COA4, TSR3, OVCA2, COPB2, EHF, ZFP36L2, IDE, RHCG, NUP50, FOXC1, PSMD6, NDRG1, SCAMP3, FBXW12, BCAR1, PSMC6, LAPTM4A, GABARAPL1, JADE2, NDUFB4, ARL6IP1, UNKL,
OTUD1, PDIA3, UBB, PGAM5, GCLM, SNRNP200, TMEM160, BLCAP, EEIG1, TARBP2, NSUN2, TTC28, MTSS1, FBXL5, KCTD15, DYNC1LI1, PSMB2, CSPG4, PLK2, BAMBI, ENTPD7, XBP1, UROD, ENDOG, EPS8L2,
PRPF6, ARMCX4, PLAUR, DMPK, CTSL, L3MBTL2, KNSTRN, PPP2CA, OSBPL2, KAT7, DMAP1, CLTC, SLCO4C1, ABCB6, OAZ2, SLC6A9, SLC16A3, R3HDM4, ALDH16A1, SLC35C1, AXL, MCRS1, EXOSC5, RARA, MEPCE,
NLGN4Y, ZYX, MYO10, PSMA5, ATXN10, ZNRF3, PCNT, FBXO2, MBNL3, HDAC7, SOD2, MRPL3, NACC2, S100A6, IGFBP6, ZBTB7A, YBX1, EZH2, UTP18, TFAP2A, ARID3A, FXR1, NSA2, UBXN4, HEATR5A,
NDST1, DNAJC9, MUC5B, NR4A3, LRRK1, TNXB, SERPINB6, SCYL1, PRR13, SCRN1, NDUFAF8, UBR1, GOLGA8B, OAZ1, FTSJ1, MSH6, CHST2, ACOX1, PEX14, CAVIN1, PPT2, HJURP, PITRM1, RAD51AP1, DUSP16,
TACC2, CDKN2C, DCTPP1, EXOSC4, TNS1, HSPA1B, ETF1, TCERG1, KPNA1, RANBP1, WDR13, RASSF8, BUD31, S100A4, KNTC1, SNAI1, UBQLN4, DDX11, TBC1D17, TUBA1B, PNPLA2, CPEB4, RRP36, MRPS15, FBLN1,
SVEP1, GNS, LMAN1, DNAJC13, PPP2R5E, CDC42EP4, XRCC5, PABPC4, SCD, SLX9, SPTY2D1, CAPN1, CYP51A1, SLC9A1, SLC43A2, HIF1A, BNIP3L, RNF145, PTGES3, LBHD1, ZWINT, CDC27, UBE2D3, SRP68, GNE,
PSMB3, KTN1, CCT3, ITPRIPL2, LANCL2, SPAG7, FLYWCH2, CLINT1, AGFG2, KRTAP11-1, NDUFB7, GSPT1, RARRES1, USP14, TLN1, XPO1, PACS1, RIMKLB, NSFL1C, NRAS, DNAJC7, EIF2B4, ALPP, ASPM, SLC19A1,
NBR1, TRIP6, FLOT1, TPM4, FSCN1, UTP11, ESYT1, LOC112694756, CLMP, TESK1, USP1, MFN2, SEC24A, GJB5, RTL5, ZBTB4, PSMD2, PBRM1, TIMCC, ZRANB2, PGP, CAP1, GTF3C2, HRNR, NPM1,
IWS1, NR2F6, KRT7, CCDC47, IER5L, FAM204A, COPB1, AP2A2, SACK1H, VDAC1, TLE5, MTUS1, TPGS1, MED25, DNAJB6, TIMM13, PSMC4, AFF1, MAP2K4, CCDC91, PLAAT4, ACTN4, BZW1, ACBD5, NOTCH1,
COQ10B, NUSAP1, MVD, RBMX, MRPL37, S100A10, OSBPL1A, PSMD13, BRIX1, HSPA5, HOMER3, PSMC5, HNRNPA2B1, GAPDH, UNC13D, MYLK3, GMPS, PSMD12, STX5, COPS4, ADH7, PLOD2, NPR1, SETD1A, ARHGAP23,
LASP1, RPS11, EFNA1, EXPH5, ANP32E, TAF6L, THPO, TXNRD1, TCOF1, RBM4, C11orf58, TSKU, ENO3, WDR1, HERC4, COMMD1, TEN1, RPL18, SPRYD4, HNRNPR, DPP9, EIF2AK3, CLN3, TNS2, SOX18,
DAGLB, TGIF1, FSTL1, COMMD9, H3-3B, SPON2, IARS2, EEIG2, EGLN1, CDCA3, SOD1, PINK1, HNRNPUL1, GALE, GNL2, NRBP1, WSB1, SLC16A6, FUNDC2, POU4F3, ARFGAP2, RINT1, DIP2B, HNRNPU, BCL3,
GOLPH3, TIMP3, RPS6KA4, CARMIL1, PDXDC1, SOAT1, UBE2A, ZNF512B, BCL2L12, LTV1, PLEC, DNAJB4, EIF4E2, TFG, TLX3, GOLGA2, AARSD1, BCAS2, MYPN, WIPI2, SBNO1, TBX3, EIF3D, ATAD3A, RABGEF1,
MCM4, UAP1, TRPC4AP, NOC2L, CHML, SERPINB8, TLCD1, LTAP1, PDE4D, CCT5, P4HB, FMNL1, ID1, AKR1B10, TOMM40, LRRC42, HDAC6, UBQLN1, FUS, LSM3, B4GALT5, TNFRSF1A, AOX1, RNF144B, RAB2A,
EIF3I, VPS52, POLR3C, OBSCN, PRMT5, NKAPD1, RAB8B, RIC8A, SFXN5, RUNX1, ASPSCR1, PLEKHH3, MRPL12, SLC35E1, KIAA1671, PPP4R1, MRPL41, NHSL3, ZC3H3, TRIM16, CCDC102A, YRDC, FBN2, CLIP1, CLIC1,
OSER1, FAM162A, KRT19, SLC25A36, MRPL43, PIP4K2C, MTRR, RAN, GYS1, PRSS23, CAVIN3, CHRD, DDTL, TRMT6, ATP2A2, FLOT2, VDAC2, TMEM37, KIZ, HDGF, IQGAP1, PSMA7, ARHGAP1, TSPO, BEGAIN,
ATP6V1E1, MRPS30, TAX1BP3, SHC1, LIMS1, PRUNE1, RHOT2, MAP2K5, PPP2R1A, GAS2L1, JAZF1, TPT1, LDLR, AMPD2, HYI, OTOP2, AHDC1, PITX1, EFTUD2, EIF2AK1, CLPTM1L, GRAMD1A, PUSL1, EIF5AL1, CCAR1,
RPL7A, STAG2, CIZ1, ITSN1, HNRNPA3, OPRK1, EPC1, ECT2L, ARMC5, PNKD, NR2F2, MTCL2, PMM2, EHD1, QPCTL, PHF19, ABHD2, CREBBP, LXN, PSMC3, PLS3, FBXL19, MTREX, FOS, ADSS2,
NNMT, GPATCH4, RABL3, PAPSS2, SPTBN1, ATG2A, SMOX

Gene set: GSE168473 0 V 1 ISONIAZID HUMAN
Study: GSE168473
